Organism: Homo sapiens
Source: Enrichr library LINCS L1000 Chem Pert
Set type: genes differentially expressed after treatment with a drug or compound
Resource: https://clue.io/

Up-regulated or higher (25):
VPS26C, ALDOB, APOOL, ERLIN1, CEP170, SYNGR3, IRS4, DICER1, EOLA1, PTK2B, ANKRD12, HEBP1, CLN3, HSP90B1, ABHD2, TLCD3A, FN1, CEP57, ME2, AKAP8L, DYNC1LI1, DTL, IMPG1, CASKIN2, BRD3OS

Down-regulated or lower (32):
- ATF1 (activating transcription factor 1)
- NPAS2 (neuronal PAS domain protein 2)
- CLN3 (CLN3 lysosomal/endosomal transmembrane protein, battenin)
- BHLHE40 (basic helix-loop-helix family member e40)
- TP53BP1 (tumor protein p53 binding protein 1)
- MAPKAPK2 (MAPK activated protein kinase 2)
- ABCE1 (ATP binding cassette subfamily E member 1)
- P2RY14 (purinergic receptor P2Y14)
- ARID5B (AT-rich interaction domain 5B)
- ASAP3 (ArfGAP with SH3 domain, ankyrin repeat and PH domain 3)
- NUS1P3 (NUS1 pseudogene 3)
- HNRNPH3 (heterogeneous nuclear ribonucleoprotein H3)
- GPR161 (G protein-coupled receptor 161)
- NOS3 (nitric oxide synthase 3)
- DNAH6 (dynein axonemal heavy chain 6)
- CCDC33 (coiled-coil domain containing 33)
- DNMBP (dynamin binding protein)
- ALOX5AP (arachidonate 5-lipoxygenase activating protein)
- SPAG7 (sperm associated antigen 7)
- IGFBP1 (insulin like growth factor binding protein 1)
- DLEC1 (DLEC1 cilia and flagella associated protein)
- PTPRJ (protein tyrosine phosphatase receptor type J)
- CCDC40 (coiled-coil domain 40 molecular ruler complex subunit)
- RBCK1 (RANBP2-type and C3HC4-type zinc finger containing 1)
- DDX3X (DEAD-box helicase 3 X-linked)
- PPP2R5D (protein phosphatase 2 regulatory subunit B'delta)
- ZNF287 (zinc finger protein 287)
- FXYD7 (FXYD domain containing ion transport regulator 7)
- RECK (reversion inducing cysteine rich protein with kazal motifs)
- P2RY2 (purinergic receptor P2Y2)
- IDH3A (isocitrate dehydrogenase (NAD(+)) 3 catalytic subunit alpha)
- TOP2A (DNA topoisomerase II alpha)

Gene list: CPC013 PC3 6H-prestw-550-10.0
